Gene set: CRCGN014_HEPG2_24H:L14
Species: Homo sapiens
Database: Harmonizome dataset Carcinogenome Chemical Perturbation Carcinogenicity Signatures
Description: phenobarbital, sodium 40.0 um perturbation at 24 h in HEPG2 (Carcinogenome)
Set type: small molecule perturbation
Association: gene-small molecule perturbation associations by differential expression of gene following small molecule perturbation
Measurement: gene expression by L1000 assay

Increased expression (26):
- MAP7 (microtubule associated protein 7)
- RRS1 (regulator of ribosome synthesis 1)
- NUDT9 (nudix hydrolase 9)
- EGF (epidermal growth factor)
- CYCS (cytochrome c, somatic)
- AMDHD2 (amidohydrolase domain containing 2)
- MNAT1 (MNAT1 component of CDK activating kinase)
- ABCC5 (ATP binding cassette subfamily C member 5)
- MELK (maternal embryonic leucine zipper kinase)
- NOTCH1 (notch receptor 1)
- PPARG (peroxisome proliferator activated receptor gamma)
- CEBPD (CCAAT enhancer binding protein delta)
- IKZF1 (IKAROS family zinc finger 1)
- LCN2 (lipocalin 2)
- TIMM17B (translocase of inner mitochondrial membrane 17B)
- STK10 (serine/threonine kinase 10)
- SLC38A6 (solute carrier family 38 member 6)
- VAV3 (vav guanine nucleotide exchange factor 3)
- NOSIP (nitric oxide synthase interacting protein)
- DCUN1D4 (defective in cullin neddylation 1 domain containing 4)
- SIRT2 (sirtuin 2)
- GNB1L (G protein subunit beta 1 like)
- PRR15L (proline rich 15 like)
- SIX1 (SIX homeobox 1)
- LDHC (lactate dehydrogenase C)
- CYB5R1 (cytochrome b5 reductase 1)

Decreased expression (20):
- PCNA (proliferating cell nuclear antigen)
- CDKN1B (cyclin dependent kinase inhibitor 1B)
- FAIM (Fas apoptotic inhibitory molecule)
- ZDHHC6 (zDHHC palmitoyltransferase 6)
- CNDP2 (carnosine dipeptidase 2)
- TM9SF3 (transmembrane 9 superfamily member 3)
- DUSP6 (dual specificity phosphatase 6)
- IARS2 (isoleucyl-tRNA synthetase 2, mitochondrial)
- TARBP1 (tRNA guanosine 2 -O-methyltransferase TARBP1)
- SNX11 (sorting nexin 11)
- FBXL12 (F-box and leucine rich repeat protein 12)
- SUPV3L1 (Suv3 like RNA helicase)
- HEG1 (heart development protein with EGF like domains 1)
- GJD3 (gap junction protein delta 3)
- DDX3Y (DEAD-box helicase 3 Y-linked)
- ATP6V1D (ATPase H+ transporting V1 subunit D)
- POLD3 (DNA polymerase delta 3, accessory subunit)
- HSD17B11 (hydroxysteroid 17-beta dehydrogenase 11)
- EXT1 (exostosin glycosyltransferase 1)
- ABCF1 (ATP binding cassette subfamily F member 1)
